BRD-K02637547
Homo sapiens, Harmonizome dataset LINCS L1000 CMAP Chemical Perturbation Consensus Signatures

Set type: small molecule perturbation
Association: gene-small molecule associations by differential expression of gene following small molecule perturbation
Measurement: gene expression by L1000 assay

Increased expression (248):
SECISBP2, CDK2, ATXN7, KDM6A, ZNF227, NKTR, POLR1HASP, ACAD8, GNE, USP6NL, ZSCAN32, LUC7L2, RAB9A, TFG, NUP205, ZNF75D, RSRC2, RFC1, KHDC4, KNTC1, PDZD8, XPOT, BTAF1, RBM5, THAP9-AS1,
CENPC, PIGG, RBBP6, HNRNPA1, PPWD1, TCERG1, SF3B1, AFF4, CLIP1, EDRF1, POLA1, UPF3B, ANKRD17, RAPGEF2, BTG1, ZNF84, HIVEP1, ATM, RSRP1, PNISR, AP3B1, ZBTB1, TSPAN3, RBBP7, ZBTB5,
ADCY7, CNOT8, PI4K2A, PRP4K, ZC3H11A, GNRH1, AHCYL2, ELP1, CCNT2, DUSP14, MAN2A1, BNIP2, KDM3A, RBM6, MERTK, DNAJA1, MSANTD2, ZNF510, PEX1, SRP14, RAB3GAP1, ZC3H7A, SPG11, ZNF274, ATRX,
PPM1A, CAPN7, CPSF6, IARS1, RTCA, SENP7, EEF1A1, ZBTB14, LINC00115, ALKBH1, ZNF10, IQGAP1, CASK, SNX29P2, PNN, ZC3HAV1, EZH2, FNDC3A, DCTN4, XBP1, AIFM1, EPRS1, ZNF184, USO1, BLTP1,
GRB10, FRYL, CLIC4, EOLA2-DT, ZBTB35, HERC2, LRP12, RAB3GAP2, RFX5, PDIA6, METTL3, RBM19, CREG1, OGA, ZFC3H1, PSMD11, DDX5, MDFIC, CCNJ, RNF111, GCC1, UBE2A, SEC61B, PSIP1, HERPUD1,
EPOR, TUT4, SLTM, MTMR4, AQR, GPATCH2, NEK9, KIF14, ALG13, PATJ, GPATCH8, TARS1, SPG21, SRPK1, SSH1, DDX3X, WDR48, WNK1, OGT, MYLIP, RHEBP1, WDR33, CLK4, PDE8A, SCAF4,
TENT5A, LONP2, BTG2-DT, UIMC1, DNAJC10, TASOR2, RPS6KA5, MARCHF5, RNF14, SLC25A5, LRBA, AUH, BTN2A1, ZNF304, BTN2A2, GIGYF2, NCK1, RAB28, TMEM144, CANX, WAPL, PELO, THOC2, PRDM10, FBXL7,
BAG3, PIGA, MTO1, MAPK8, SNIP1, TJP1, RPN2, ADAM28, NEMP1, STRN, GNAQ, SEC31A, RHOA, PPT2, CDK7, GOLGA6A, PAPSS1, SPCS1, EP400, RPS2, PIAS3, RPS19, MCM9, SMC2, KIF23,
ARHGAP19, TCF12, ATG2B, SLC35B1, MLPH, ATG14, TRAF6, CREBBP, NFX1, SECISBP2L, FEM1C, DCTD, KIF5B, ASXL2, ZCCHC8, HSP90B1, HNRNPDL, LRAT, NASP, LRP2BP, MED17, ATP6V0A2, JMJD1C, RBM47, ADAMTS9,
CNPY2, UGGT2, ZDHHC11, HSPA9, MAP2K1, ZCCHC4, PHF3, JAK2, GTF3C3, HSD17B4, MATN2, GATAD1, PPM1D, FNBP4, ETFDH, MED23, TBC1D12, RABGGTB, SIAH1, DUSP4, DMTF1, CDK17, ZNF638

Decreased expression (358):
SPTB, MRPL2, GRIN1, CEND1, S1PR4, PELP1, CD79B, VAX2, SEMA6B, PDLIM7, SNCB, HOXA6, AHDC1, PRKAR1B, FKBP8, LRP3, HGH1, VPS51, SURF2, RAB11B, S100A5, H2AC18, SH3GL1, DLGAP4, MYBL2,
XAB2, TSSC4, MEGF6, BRMS1, B4GALT7, SLC12A5, HNF4A, ERI3, ATAD3A, PRICKLE3, CNN2, SPI1, OR10H1, PPAN, JPH3, GET1, PITX3, ADRA2B, YBX2, PRDM12, MYH13, PODXL2, GRK6, PGPEP1, KCNC4,
PCIF1, SCN2A, DGKZ, PYCR3, GYG1, CPTP, JMJD4, SDHAF1, ARPC4, SLC1A7, INTS1, ZNF821, POLL, TNFRSF4, S100G, VASP, TBL3, ICOSLG, NRXN2, PLEKHO1, ZNRF4, THY1, SSTR5, SF3A2, MAP4K2,
CACNB4, ADGRL1, MAN2B1, BIK, YWHAE, MAZ, THAP4, GSK3A, IRF2BP1, GTF2F1, PRMT7, TAGLN, APOA4, PRDM16, SIPA1, PKMYT1, SGTA, CACNG4, NKX2-8, SLC25A22, NFIX, OXCT2, C1orf159, STK11, INO80B,
ITPK1, LMTK2, LIMD2, BCL7C, COA7, CCDC9, HOXD12, ZNF358, RPH3A, ANKRD2, CBFA2T3, MYT1L, CTIF, GRM1, GAS2L1, HTR3B, GNAO1, GABRA1, POLD1, ZBTB48, KLHL1, CCL24, RALY, NDOR1, HES2,
HR, SASH3, SH3BP2, MMP17, GRM4, MASP1, ANAPC2, SOX15, SBNO2, PTPRCAP, DOK3, ARID5A, PCDHGA3, HTR6, BMERB1, ZC3H3, DDX49, HMHB1, ACTL6B, SCN1B, HCFC1R1, KCNIP2, ARHGAP4, MT1E, MAP3K11,
TERT, PKD2L1, RHBG, MAPK8IP2, SMARCB1, ADRM1, WDR62, E2F1, HCK, ADGRB2, ABCB8, KLHDC3, CDH16, MYBBP1A, CSK, SPIDR, SLC26A1, DYRK1B, PKN1, RBFOX1, ARHGDIG, SH2B2, MCAT, FGFR4, P2RX3,
RPS6KA4, NCS1, RWDD2B, SMG6, DHODH, PTPA, IRF3, NABP2, DHX34, DNM1, FBXL15, SGF29, VEGFB, MRPL28, NCLN, EEF1AKMT2, FSD1, IGF2BP2, ARHGDIA, CRX, C1orf216, INSRR, LCN2, FPGS, MBD3,
CC2D1A, POMC, HTR5A, MMP15, F2, EGLN2, POMT2, CCDC85B, CDX4, RNF25, RSPH6A, PLPPR3, MYH7B, TMPRSS6, MIIP, GJA8, PPP1R2C, G0S2, DEAF1, GMIP, ACTL7B, MSC, FANCA, SPEG, POU3F4,
TEAD4, ACOT8, DAGLA, VAV1, XRCC3, SYN1, TAOK2, PRR34, MT1HL1, GBX2, CNOT3, NPAS1, RBM42, BCL2L1, HPD, PTGER1, EMX1, DCAF15, ARFRP1, RUSC2, PLA2G2E, CLDN9, KCNQ1DN, MYL9, GHRHR,
MXRA7, HPCAL4, EHD1, RENBP, HOXC8, BIRC5, PACS1, DUSP26, HS6ST1, NAA10, NCAPH2, H1-3, PEX10, NOC4L, TNIP1, FAAP100, RRP1, PES1, PCYT2, IQSEC3, LMX1B, ERAL1, ABCA7, RGS14, VSX1,
MIR124-1HG, SHANK1, EGFL7, RAPGEF1, LDHA, SLC4A3, BORCS8, INA, SOX1, TIMP2, PIP5K1C, KHK, ATP2B3, KCTD17, PDCD1, HGS, DDX6, SZRD1, TPM2, EPO, PTMS, LTK, GET3, EEF1A2, EPHB1,
UROS, COLGALT1, SYP, ABO, FNDC4, SLC12A4, ELMO3, SDC1, ADRA2C, NDUFA9, FAAP24, ANGPTL8, OXT, OSM, ENTPD6, AAK1, ADGRE2, HACL2, CFAP410, AGAP2, IGLL1, PYY2, SYT5, FUT6, CACNB1,
HTR1A, COX7A1, PKD1L1-AS1, BFSP1, PSPN, KANK3, ATN1, HSPBP1, EXTL3, GRIK5, TFAP2A, MAN1B1, FOXK2, SLC25A10, NOC2L, KLK15, MRPL4, SIKE1, CNN1, DAPK3, LYL1, RARA, PRDM9, APOA1, POU3F2,
GP9, RIN1, SNAP91, NOP14-AS1, RECQL4, DMRT1, SNTG2, MRTO4
